Organism: Homo sapiens
Source: Harmonizome dataset LINCS L1000 CMAP CRISPR Knockout Consensus Signatures
Set type: gene perturbation
Association: gene-gene associations by differential expression of gene A following perturbation of gene B
Measurement: gene expression by L1000 assay

Increased expression (250):
CAMK2N1 FXYD3 SLC6A8 CA12 GUCY2C RELB HILPDA PCNA CSTA CDH3 RARRES1 SLC4A1 FCGBP NEBL MSMO1 SKIC8 CCL5 ABHD4 ACKR3 KRT13 WFDC1 RAB25 ENO2 EYA2 PLCB1
HS2ST1 CETN2 MEF2C IGFBP5 COCH SH3YL1 CHEK2 HSD11B2 ALDH5A1 DENND2D IGSF1 SLC16A1 CA2 AK4 EIF2S3 COL4A5 SLC4A4 ABCG2 LXN SGCB MATN2 RGS10 CTSH AQP3 PRAME
XPO7 VLDLR CDK14 DHRS3 GDI2 HOPX CDH1 MOXD1 VEGFA ALDH6A1 ATP5F1C PLOD2 CEMIP CSRP3 MAN1C1 PSMD10 RMND1 SPRR3 SERPINI1 RPS5 CHI3L2 TSPAN7 LTBP1 PJA2 CRYL1
IDH2 ENTPD1 COPS4 IL2RG DAZAP2 MUC5B BPHL COG7 PDE4B NTAQ1 ZNF185 TFRC AOC1 PARM1 MEIS2 TCEAL1 RBBP4 SELENOT NDRG1 DENND1B MAP2K6 HAUS4 GANAB PLGRKT SPIB
RLIG1 SSX2IP TRH ME2 CTNNB1 C1orf54 S100P SPINT2 TBXA2R SEPHS1 SELENBP1 STEAP1 DES EMX2 SATB2 MRPL48 TRAPPC3 CLEC11A SH3BGRL ITGB4 EGLN3 NDRG2 TMEM14A MSMB CRYBG1
GINS1 FERMT1 TKTL1 MKNK1 PEX2 FGF1 TRMT2B TCEA1 ALOX5AP SLC47A1 ABHD10 RUBCNL MTARC2 ENOPH1 SPARC PLPBP IDI1 AHSP MCM6 TFF1 KCNN4 MMP12 GCH1 FZD7 BSG
HOXB7 BCL11A CDC42SE1 PRSS21 ALAS2 LY86 RGCC CRNKL1 PRDX3 VWA8 CA9 CCNI RBMX ALDH1A2 SERPINA3 TDP1 NREP NSDHL CDCA4 ASH2L EIF4B SSR3 OPHN1 SULF1 S100A14
DSCC1 CAND1 ALAD COMMD10 PADI2 GATM RAPSN ACAT2 NPHS2 RNASET2 ESD HNRNPL ACADM RFC3 APOC2 BCAS3 NMB CCNB1IP1 VCAM1 DPH5 TMEM168 ROBO1 ADAM28 ATP5MJ CDC42
DMXL1 RBBP7 CMPK1 RNASE2 H2AZ2 GOLPH3L FMO1 STK38L TBX2 CD3D FAM162A ERLIN2 GPX2 DAD1 AMMECR1 DET1 UQCRC2 ATG5 EIF3E SKP1 NXT2 NIBAN1 GJA1 CPQ COL21A1
CALML3 TPM2 DKK1 DRC9 ZDHHC4 CD200 SLC24A3 LRP4 ADRA2A SLC14A1 ACSF2 ALDH9A1 ANKRD46 TMPRSS4 MPHOSPH8 LSR TAF12 ECHDC2 PBX1 DIP2C AKAP11 MME ATXN1 GPM6B CD164

Decreased expression (249):
TFPI2 TM4SF1 AZGP1 MET CASP10 MGLL CCNA2 PXDC1 ALDH2 PXDN APOD ACSL1 GNG11 ACOT9 SIRT3 MMP7 ITGBL1 COMP CCN2 MT1E NUSAP1 DYNLL1 NNMT CD55 MFAP5
HSPA1A PLXNB2 ZBTB16 USP47 ZBTB18 LCN2 PGGHG PLXNC1 PELI1 ALB MAEA QPRT EGR1 FIS1 ADIPOQ IGHMBP2 G0S2 ELN NOTCH2 ADH1B TUBA4A POLR2D HOXC6 IL13RA2 CAVIN1
SPINK1 LYPD1 HMOX1 NEAT1 CFB CYTIP ADAMTS1 EPB41L3 MAGED1 IFITM2 MMP3 IFI44L SLC16A6 GARS1 DCN FABP4 CTSZ STK10 TRIM44 DRAP1 ANXA4 ADGRF5 CCL19 GLS AMOTL2
QPCT DDX21 MAP7 NAV3 SKIC2 EGR3 APOB TRIP6 GBA1LP SLC1A1 TRIO BEX1 APOA1 DNAJC2 SCGB2A2 YTHDF1 CPA3 PLIN1 ZBTB20 NXN CRP ALDH1A1 CHAC1 C4BPA PSMB8
TSPAN4 VPS37B PIP GAB2 CRISP3 CPM COL11A1 CCP110 SLC2A6 SV2C C6 IGFBP1 ARHGAP29 DENND5A PIEZO2 TPSAB1 EXT1 SC5D USP22 C4BPB ZMYND8 RTN4 CLDN1 GAREM1 AKR1C1
XYLT1 EREG TALDO1 KLK5 HOXD1 MEOX1 NOTCH2NLA DOCK9 POLR2L HIP1R ZDHHC11 KCNB1 LAPTM4B SFRP4 CD40 CRISPLD2 LRRC15 DAPK1 VPREB3 SPAG16 ID1 ATF3 LY96 SCAF4 NR4A1
IFITM3 TSPO MPRIP DYNC1LI2 DDX42 SPON1 CLGN MLXIP ALCAM GSTP1 IRS2 RAP1GAP2 SYNE1 ETS2 NSUN5 KRT18 FSTL1 CYP2C8 SMAD7 TBC1D16 SPRY1 EIF4H ADSL PLAAT3 CILP
ENAH EFHC1 ERG WT1 ORM1 BRD4 PACSIN2 BUD23 MGAT4B PLAAT1 BICC1 ANKRD11 JMJD6 GPX3 IL6R FKBP11 SST CDO1 RNASE1 SASH1 JMJD1C ZMIZ1 DNALI1 SPON2 TLR4
CHKA GIMAP6 CDR2L GATA2 PLEKHM1 CHST12 TAX1BP3 PID1 CPB2 SCAND1 EXOC7 SH3BGRL3 TNIP1 ZNF512B IFRD1 ARHGEF2 MYC ARAP1 FOXO4 SLC20A1 SMARCC2 LAMP3 RIC8A HEXIM1 AKR1C2
IPO9 GASK1B AP2A2 AKR1B1 GNAI1 IRX5 PEG10 NPTX2 CHI3L1 MAPKBP1 NPC1 ADARB1 CAMKK2 PDZK1IP1 ANKRD1 AREG CCDC86 ISG15 SPATA20 COQ8A PAWR CACNA1D TIMP1 ASNS

Gene set: CETP
cholesteryl ester transfer protein, plasma. The protein encoded by this gene is found in plasma, where it is involved in the transfer of cholesteryl ester from high density lipoprotein (HDL) to other lipoproteins. Defects in this gene are a cause of hyperalphalipoproteinemia 1 (HALP1). Two transcript variants encoding different isoforms have been found for this gene. [provided by RefSeq, Oct 2013] (NCBI Entrez Gene Database, 1071)
Link: https://ncbi.nlm.nih.gov/gene/1071
